Organism: Homo sapiens
Source: Enrichr library RNAseq Automatic GEO Signatures Human
Set type: genes differentially expressed between conditions of a GEO RNA-seq study

Up-regulated or higher (250):
SHD, RASL10B, SEZ6L, FCGRT, PDZRN3, PALD1, CD24, MEIS2, GAS7, TMTC2, FBLN1, EPB41, SERPINF1, GRIP2, DCN, GRIN1, MAGED4, LRRC4B, SIGIRR, AUTS2, ADAMTS2, PTGDR2, KIF1A, CLMN, CACNA1B,
CHRM2, MYH15, MYT1L, HGF, UNC5D, ADGRB1, MEAK7, CYP26B1, NRXN2, RAP1GAP, LPAR1, OLFM2, RAP1GAP2, ANKRD20A19P, SMOC2, ARHGAP23, ZDHHC22, LMTK1, F2R, PLEKHG4B, FSTL5, LIME1, KIF26B, GLCCI1, SLC9A3,
TWIST1, LHFPL3, DCHS1, DPYD, SLC4A8, MMP2, FAT4, CLMP, LSAMP, AL513122.1, TMX4, ASCL1, PCOLCE, FZD2, CADM3, MMP14, THSD7A, TSPAN32, YPEL1, NUCB2, DZIP1, LRRTM2, EPB41L3, DAAM2, PACSIN1,
KCNQ2, SLIT1, GTF2IRD1, SEMA3F, APOLD1, PBXIP1, KIAA1549, NOTCH3, ID3, EPHA5, ARHGEF17, MDFI, SORL1, SIK1, EEIG1, TP53I11, FGD5, TC2N, ELN, TUB, CPNE7, GPRASP2, C1QTNF5, SH3BP4, CD19,
TSPAN11, KIF26A, PLEKHG5, NLGN2, KAZN, CACNA1C, GAS6, ADAM11, MAGED4B, PRKACB, FAM171A1, CTD-2105E13.6, GPC2, CDKN1C, NFIX, C1QL4, ADGRL1, KCNT1, GREB1L, GRIK2, PLAAT4, TH, SEZ6, PHACTR1, VSIG1,
BTN3A1, LAMB1, PCDH18, GRIA2, DDR2, PLPPR5, COL16A1, MAB21L2, STK38, SCARF2, TMEM196, BGN, PTPRR, EML5, ELOVL2, MFAP4, PTPN13, PTH1R, LMTK3, SYTL2, NES, PCDHGB7, CD96, TMT1A, EFNB3,
FRY, AKAP12, SNED1, EVI2B, SHANK1, PRRX2, PLPPR3, HSD17B11, PLPPR4, KCNJ12, MRC2, SEMA5A, STAC, MAP2K6, KANK4, CD248, PHF2P2, WDR86, PCDHA6, PTPRN2, TBX1, TACC2, DLG4, CHD5, ZNF462,
FCMR, RAI2, FEZ1, BRSK2, RNF112, DOC2B, CABP7, SLC12A6, TMEM119, BTN3A2, ATCAY, GREB1, COL4A2, ADGRB3, PLPP4, SAMD11, AK5, AOAH, CD27, GPRASP1, PRKCZ, FSTL1, FAM43B, OBSCN, ADGRA2,
DLX4, WASF3, ANTXR1, GRIA3, RTN1, ADD3, ARHGAP33, ATM, RPL9, STMN4, PCDH9, DIRAS1, RAB4A, PTN, PXDN, DDN, CACNA2D2, ST6GALNAC3, RASGRP4, PNPLA7, PNMA2, SYNE1, GPR50, RAPGEF4, TBX2,
ARAP3, CNTN4, MYRIP, LGI2, RP1-161N10.1, TPP1, FIGN, TUBB4A, MEIS1, HR, RASA3, PAN2, NTNG1, CACNA1I, ABCB1, B4GALNT4, DLX3, RBMS3, MAFB, ABLIM1, IPCEF1, LDB2, RAB37, ATP2C2, LUM

Down-regulated or lower (250):
SERPINB9, PSMC4, AP1S3, PLAGL2, CDC25A, BPNT2, GNPDA1, ETV3, GTPBP1, IFNG, ARID5A, MFSD2A, SPHK1, NFKB2, ABTB2, CD40, NFKBIA, CTD-3074O7.11, POMGNT1, SLC35F2, KIAA1671, SLC41A1, DUSP4, SGPP2, F11R,
DGKI, HNRNPAB, TCF7, RYBP, ATF5, TSKU, HYOU1, OTUD7B, ADO, LTA, SLC52A2, MRPS26, IFRD2, KIF1C, CYB5A, ITPR1, HCCS, NR6A1, EED, B3GNT2, SH2B3, BHLHE40, SERPINB8, CCR7, SLC27A4,
NTRK2, SLAMF1, DSCAML1, POLR3G, TNFRSF4, TSLIG3A, CYCS, CTDP1, PIP5K1B, ADGRE1, GRPEL1, ZNFX1, ADRM1, MRPL36, AFAP1, TIAM2, NUDC, AGFG1, IL12RB2, CCDC86, SLC25A19, LETM1, ZNF598, OGFOD1, MDFIC,
RANGAP1, PLEKHG1, RILPL2, PPTC7, IL4I1, CAVIN3, PDCD2L, DDX19A, GPT2, SLC43A3, YBX3, DENND5A, PGP, SOCS1, PRKCD, HSPA1A, LMNA, ZCCHC2, NOP2, CBX6, SYNGR2, PSMC3, GPATCH4, DUSP2, NOLC1,
GPR132, PPARG, VDR, BCL2L1, DDX21, OTUD6B, NECTIN3, NINJ1, KIF3B, FARSA, BMS1, ADPRH, IFFO2, ADPRS, RNF19B, AQP9, LACTB, EBI3, LAMP3, IFIH1, CTNNA1, CSF1, ADTRP, KPNA4, BBS12,
TMPRSS6, TCOF1, IL9, PAX9, PPM1J, HLA-DQB1, TP63, ETV6, LIF, RGS16, MTOR, DAPK1, NOP14, ANKLE2, POU2AF1, LAG3, COMMD5, TOMM34, MIEF1, IL21R, STAT5A, BOP1, ZNF746, SLC39A14, EHD4,
HSPH1, IL13, CHD7, RAB9A, EVC, TMEM178B, IRF7, CCL22, IRF5, IL2, RDH10, AC007325.2, INHBA, HERC5, TNIP2, ECE1, KCNN4, ALPK2, XYLT2, DNAJA1, HABP4, SH2D2A, FOSL2, BCL2L14, BAZ1A,
GPR35, PRR5L, CPM, WDR43, NIPAL4, IL23R, IL21, TRIM26, YKT6, BIRC3, SRPRB, LARP4, PYCR1, GTPBP4, TNFAIP3, FAHD2B, IRF4, MGLL, CHST15, SEMA4A, ANKRD33B, FLVCR2, ELL2, GNA15, SPAG1,
EPOP, PIGA, FHOD1, TNIP3, DUSP5, SSTR3, PRMT5, TNFRSF9, JUNB, RRN3, POMP, PIM3, TRIP10, PHLPP2, CXCL13, UCP3, CD80, SEMA7A, ICAM1, CAMK1G, RILP, LRRC59, ZFP36L1, IRGQ, ZC3H12C,
CD83, BMAL2, GRINA, CSRNP1, C3orf52, IL1A, SDC4, RBM19, TMCC2, FABP5, RELB, TNFSF14, ALAS1, SPRY1, ITPKA, PGAM5, KLC2, SOX21, SLC5A6, YRDC, HMSD, CTU2, CCDC6, ZBED2, ATAD3A

Gene set: Gd2-B7H3 Gated Car-T B7H3 GSE161942 1
Study: GSE161942
